Rucaparib (phosphate)_SNU-1
Homo sapiens, Harmonizome dataset Tahoe Therapeutics Tahoe 100M Perturbation Atlas

Rucaparib (phosphate) perturbation in SNU-1 cell line (Tahoe Therapeutics)

Set type: drug perturbation
Association: gene-drug perturbation associations by differential expression of gene following drug perturbation
Measurement: gene expression by RNA-seq

Increased expression (100):
- PTMA (prothymosin alpha)
- NFAT5 (nuclear factor of activated T cells 5)
- ZNF292 (zinc finger protein 292)
- ERO1A (endoplasmic reticulum oxidoreductase 1 alpha)
- RPL35A (ribosomal protein L35a)
- HDAC9 (histone deacetylase 9)
- SSBP2 (single stranded DNA binding protein 2)
- EEF2 (eukaryotic translation elongation factor 2)
- EML4 (EMAP like 4)
- RPS8 (ribosomal protein S8)
- PABPC1 (poly(A) binding protein cytoplasmic 1)
- HSPA5 (heat shock protein family A (Hsp70) member 5)
- NAMPT (nicotinamide phosphoribosyltransferase)
- QKI (QKI, KH domain containing RNA binding)
- B2M (beta-2-microglobulin)
- FOXP1 (forkhead box P1)
- RBM39 (RNA binding motif protein 39)
- RBPJ (recombination signal binding protein for immunoglobulin kappa J region)
- PDGFC (platelet derived growth factor C)
- TPT1 (tumor protein, translationally-controlled 1)
- RPL11 (ribosomal protein L11)
- EIF4A2 (eukaryotic translation initiation factor 4A2)
- RPS6 (ribosomal protein S6)
- DSCAM (DS cell adhesion molecule)
- P4HB (prolyl 4-hydroxylase subunit beta)
- GOLGA4 (golgin A4)
- IMMP2L (inner mitochondrial membrane peptidase subunit 2)
- CCNL1 (cyclin L1)
- PCBP2 (poly(rC) binding protein 2)
- PTK2 (protein tyrosine kinase 2)
- PFN1 (profilin 1)
- CPED1 (cadherin like and PC-esterase domain containing 1)
- NUP58 (nucleoporin 58)
- WDR43 (WD repeat domain 43)
- KMT2E (lysine methyltransferase 2E (inactive))
- PNISR (PNN interacting serine and arginine rich protein)
- RPS25 (ribosomal protein S25)
- NFIA (nuclear factor I A)
- ECT2 (epithelial cell transforming 2)
- ELOVL5 (ELOVL fatty acid elongase 5)
- MKLN1 (muskelin 1)
- NAP1L1 (nucleosome assembly protein 1 like 1)
- SETD5 (SET domain containing 5)
- RPL37A (ribosomal protein L37a)
- RPL13A (ribosomal protein L13a)
- TFG (trafficking from ER to golgi regulator)
- CALR (calreticulin)
- RPS29 (ribosomal protein S29)
- ARID4B (AT-rich interaction domain 4B)
- NCKAP1 (NCK associated protein 1)
- ANKRD11 (ankyrin repeat domain 11)
- FNDC3B (fibronectin type III domain containing 3B)
- RPS19 (ribosomal protein S19)
- RPS3 (ribosomal protein S3)
- HNRNPA2B1 (heterogeneous nuclear ribonucleoprotein A2/B1)
- CDC73 (cell division cycle 73)
- KDM3A (lysine demethylase 3A)
- RPS13 (ribosomal protein S13)
- RPL36 (ribosomal protein L36)
- RPL9 (ribosomal protein L9)
- PPP2R2A (protein phosphatase 2 regulatory subunit Balpha)
- WAC (WW domain containing adaptor with coiled-coil)
- HELZ (helicase with zinc finger)
- TJP1 (tight junction protein 1)
- RPS12 (ribosomal protein S12)
- UBE2D3 (ubiquitin conjugating enzyme E2 D3)
- TOP1 (DNA topoisomerase I)
- TMSB4X (thymosin beta 4 X-linked)
- RACK1 (receptor for activated C kinase 1)
- RAB1A (RAB1A, member RAS oncogene family)
- YWHAE (tyrosine 3-monooxygenase/tryptophan 5-monooxygenase activation protein epsilon)
- RPLP0 (ribosomal protein lateral stalk subunit P0)
- EIF4G2 (eukaryotic translation initiation factor 4 gamma 2)
- USP3 (ubiquitin specific peptidase 3)
- EVI5 (ecotropic viral integration site 5)
- ZFAND3 (zinc finger AN1-type containing 3)
- TXNIP (thioredoxin interacting protein)
- VIM (vimentin)
- RAB7A (RAB7A, member RAS oncogene family)
- KDM6A (lysine demethylase 6A)
- KMT2C (lysine methyltransferase 2C)
- RBM25 (RNA binding motif protein 25)
- RPLP2 (ribosomal protein lateral stalk subunit P2)
- NBAS (NBAS subunit of NRZ tethering complex)
- POTEF (POTE ankyrin domain family member F)
- TNFRSF10B (TNF receptor superfamily member 10b)
- RPL23 (ribosomal protein L23)
- FBXO11 (F-box protein 11)
- ZNF148 (zinc finger protein 148)
- DYRK1A (dual specificity tyrosine phosphorylation regulated kinase 1A)
- HLA-B (major histocompatibility complex, class I, B)
- RNF145 (ring finger protein 145)
- NCOR1 (nuclear receptor corepressor 1)
- MSI2 (musashi RNA binding protein 2)
- NUCKS1 (nuclear casein kinase and cyclin dependent kinase substrate 1)
- AP3B1 (adaptor related protein complex 3 subunit beta 1)
- RHEB (Ras homolog, mTORC1 binding)
- TGFBR3 (transforming growth factor beta receptor 3)
- DHX9 (DExH-box helicase 9)
- GPBP1 (GC-rich promoter binding protein 1)

Decreased expression (100):
B3GALT1, TXNRD1, SCD, CCND1, EGFR, TNFRSF11B, BMP2K, ANXA1, PDE4D, TEAD1, TM4SF1, NFE2L2, ATP9B, CLIP1, AHNAK, CD55, GALNT5, SPTAN1, TMEM65, EZR, MYOF, ITSN1, MINDY2, NCEH1, ENOX1,
CLTC, PLK2, HSPA8, GCLM, SOX6, SPRY1, IRF2BP2, NSD3, RPL4, CAMKMT, BMP10, CAVIN2, PHF20, KLF2, SERPINB6, HSP90AA1, SERPINB1, ZNF106, CALM2, SLC38A2, HIVEP2, DUSP4, TAS2R14, ZNHIT6, ANXA3,
ANLN, FAM91A1, STK4, ZNF800, ARMH4, SORBS2, PLCE1, PARP4, HSPH1, DDX50, RHOQ, ATP6V1C1, EFNA5, ALDH3A2, ZBTB38, ARHGAP5, ATP6V0A1, PNRC1, CPNE1, MKI67, CREB5, GBE1, R3HDM2, ANKRD36C, FRMD8,
GLI3, TOR1AIP2, TEAD4, TBL1X, MTA3, ALDH1A2, CCNI, PRH1, ACSL4, CRIM1, PTPN11, SMARCA4, GNB1, SPRY2, DUSP16, H1-4, CTNNAL1, ATRN, EBNA1BP2, PSAT1, S100A4, TPM4, TKT, TAF4B, MYO5A
